# BRD-K60230970_-666_MCF7_6.0_h_10.0_um

Organism: Homo sapiens
Source: Harmonizome dataset LINCS L1000 CMAP Signatures of Differentially Expressed Genes for Small Molecules
Set type: small molecule perturbation
Association: gene-small molecule associations by differential expression of gene following small molecule perturbation
Measurement: gene expression by L1000 assay

Increased expression (115):
EDN3, 1060P11.3, FN1, AKR1C2, SLC7A11, DNAJB4, TMEM41B, SLC3A2, FGFR3, TES, SQSTM1, HSP90AB1, HERPUD1, TGFBI, RND3, SLC30A1, HMOX1, SERTAD2, DNAJB6, EIF1, ME1, GRB10, DNAJB1, SEL1L3, KRT13,
CDKN1A, MICAL2, PSAP, NAP1L1, SPRR3, PMAIP1, ELANE, CXCL8, MSMO1, FOXJ3, SLC75A1, NIBAN1, FOXO3, STK38L, SERPINH1, TXNL4B, AKR1B10, HMGCR, UBE3C, AKR1C1, STAR, IER3, CYP51A1, CES1, ATF3,
APOBEC3B, HMGCS1, TARS1, OSER1, JUN, ABHD4, HSPA1A, PHGDH, INSIG1, ARHGEF2, ST13, DSE, NFIL3, RABGGTB, DDIT4, TSC22D3, DHCR7, IDI1, NPC1, RIOK3, PSAT1, DOCK4, FOSL1, ASNS, ATF4,
KLF6, S100P, SIK1, UPP1, DKK1, GABARAPL1, DNAJB9, HSPA5, SMOX, MPO, BHLHE40, RTCA, GABPB1, CLU, HSPA6, IGF2BP3, NOTCH1, GADD45A, LCN2, DEFB1, SLC1A5, YPEL5, HSPD1, PHLDA1, TNFRSF10B,
ARID4B, PPP1R15A, CSRP2, CD55, TIPARP, SCD, GCLM, FADS2, TXNRD1, P4HA2, IFRD1, FADS1, COL2A1, GULP1, PROM1

Decreased expression (95):
ADIRF, ALCAM, ALDH3B2, ALDOB, APOD, ARID5B, ATF5, AZGP1, B3GNT1, BCHE, BDH1, C1R, CA12, CA2, CAMK2N1, CCND1, CD9, CDC20, CDC25B, CENPA, CLIC3, COLEC12, CRIP2, CSGALNACT1, CXADR,
DAG1, DEPTOR, DLGAP5, DPM3, EHD3, ERBB2, ERBB4, FBP1, FCGBP, FHL1, FOXA1, GALE, GAS2L1, GATA3, GJA1, GPD1L, GSTM3, GTSE1, HES1, HMG20B, HOXB7, HPGD, IGFBP5, IRS1, ITGB4,
KHDC4, KIF20A, KYNU, LGALS3BP, LYSET, MAGED1, MARCKSL1, MLPH, MRPL57, MUC1, NCAPD2, NDUFC1, NFIB, NFKBIA, NME3, PDE4B, PIP, PLBD1, POLR2L, POSTN, PPIC, PRR7, PSRC1, PTTG1, RSRP1,
SCGB2A2, SH3BGRL, SLC27A3, SOX4, SPDEF, SPTSSA, SUCLG2, SUV39H1, TFAP2A, TLE1, TM7SF2, TMC5, TMEM223, TNFSF13, TNS3, TOP2A, TOX3, UBE2C, UGT2B28, VNN1
